Gene list: MCF7 ALTRETAMINE 100NM 24H
Species: Homo sapiens
Database: Enrichr library Sciplex Drug Perturbation Signatures 2025
Set type: genes differentially expressed after treatment with a drug or compound
Resource: https://jaspar.elixir.no/

Up-regulated or higher (499):
AAK1, AARS1, ADAM15, ADAR, ADIPOR2, AEBP2, AFAP1, AFF4, AGO3, AGTPBP1, AK3, ALCAM, AMFR, ANKMY1, ANKRD26, AOPEP, AP1G1, AP4E1, ARFGEF3, ARHGDIA, ARID2, ARPC2, ARTN, ASL, ASXL2,
ATIC, ATMIN, ATRNL1, ATXN2L, ATXN7L1, AUH, AURKAIP1, B3GALNT1, BABAM2, BARD1, BAZ1B, BCAS3, BCAS4, BCL2, BICD1, BLM, BLTP3B, BMPR1B, BMPR2, BORCS7, BTBD7, CADM1, CALCR, CAMKMT, CAMTA1,
CAPNS1, CAPZA2, CCDC137, CCDC47, CCDC6, CCM2, CCND3, CD55, CDC42BPA, CDK19, CDK5RAP1, CDSN, CDV3, CELSR2, CEMIP2, CERS2, CHD6, CHERP, CHMP1A, CKS2, CLASRP, CLCN4, CLIP1, CLPTM1L, CLTB,
CLU, CLUH, CNNM3, CNNM4, CNOT6L, COA1, COQ10B, CORO7-PAM16, COXFA4, CPSF2, CRCP, CRK, CRTC1, CSDE1, CSNK2A2, CTCF, CTNND2, CUL1, CXXC5, CYTH3, DCAF6, DDI2, DENND4C, DHCR7, DIDO1,
DIP2B, DIP2C, DIS3L2, DNAAF9, DNAJC5, DNMT3A, DNPEP, DST, DTD1, DTNA, DYNC1H1, EEF1A2, EFCAB14, EIF2AK1, EIF4G1, EIF4G3, EIF5B, ELAPOR1, ELK4, ENSA, EPHA6, EPN1, EPRS1, ERBB4, ERC1,
ERO1A, ESR1, ETF1, EXD3, EXOC4, EXOC7, FAF2, FAM222B, FAM234A, FBP1, FBXL17, FBXO22, FDPS, FGD4, FIS1, FLII, FLNB, FNBP1L, FNBP4, FNDC3B, FOXO3, FUBP1, FUT8, FYTTD1, GAN,
GANAB, GATA3, GATAD2B, GDE1, GINM1, GLYR1, GNAI2, GNAI3, GNB5, GNPNAT1, GPBP1L1, GPC6, GPHRA, GRIPAP1, GSE1, GSK3B, GTF3C2, GTF3C4, H2AZ1, H2BC8, HDAC8, HECTD1, HELZ, HIP1, HMG20A,
HMGN1, HNRNPA2B1, HP1BP3, HSP90AA1, HSPA5, IFI6, IGFBP5, INO80D, INVS, IREB2, IRS1, IRX2, ITCH, ITFG1, ITPRID2, JADE3, KANSL1, KANTR, KIF15, KIF2A, KLHL36, KMT2C, KPNA6, KPNB1, KRT18,
KRT19, KRT8, LARGE1, LARP1, LARP4B, LGALS3BP, LMAN2, LMBR1, LOC112694756, LRCH3, LRP8, LRPAP1, LRRC47, LRRC58, LSG1, LY6E, LYRM2, MALRD1, MAP3K1, MAP4, MAP7D1, MAPK1, MAPK3, MARK3, MAVS,
MBNL1, MDGA2, MDM4, MECOM, MEGF9, MGAT5, MIA3, MIB1, MIDN, MKRN1, MLLT3, MMP16, MTA3, MTDH, MTFR1, MTG2, MYO19, NARS2, NCAPD2, NCOA6, NDUFV1, NECAB1, NINL, NLN, NR2F2,
NR3C1, NRAS, NRG3, NUCKS1, NUP210L, NXNL2, OCIAD1, P4HA1, P4HB, PACS1, PACS2, PAN3, PAPOLA, PARD3, PBRM1, PCNX1, PCNX4, PDIA6, PFDN4, PGCKA1, PGP, PHB2, PHF20, PIEZO1, PIK3C2B,
PIK3R1, PIP5K1A, PKIB, PKN2, PLCB1, PLCG1, PLXDC2, PMEPA1, POC1B, POGK, POLK, POLR3A, PPP2R2A, PPP3CA, PPP6R1, PRCC, PRKAA1, PRKX, PRPF40A, PRR11, PRRC2C, PSD3, PSD4, PSMA4, PSMB5,
PSMD6, PTDSS2, PTPRF, PTPRG, PTRH2, PUM2, PURB, PXDN, PYGB, RAB3GAP1, RAB3GAP2, RACK1, RAD23A, RAD23B, RAI1, RALGAPA1, RALGPS2, RAP1A, RAPGEFL1, RAPH1, RCC2, RDH11, REEP3, REV3L, RGS3,
RHBDD1, RIGI, RNF103-CHMP3, RPL10A, RPL11, RPL12, RPL15, RPL18, RPL23, RPL23A, RPL27, RPL3, RPL31, RPL35, RPL7A, RPLP0, RPLP1, RPN2, RPS11, RPS14, RPS15, RPS17, RPS2, RPS29, RPS3,
RPS6KB1, RSRC1, RSU1, SACK1B, SAMD1, SAMD12, SAMD8, SCAF11, SCAF8, SCUBE2, SDK1, SEC13, SEC62, SELENOI, SELENOO, SERPINA2, SETD2, SFXN2, SGPL1, SH3GLB2, SHOC2, SIDT1, SLC17A5, SLC19A1, SLC23A1,
SLC26A2, SLC30A9, SLC33A1, SLC35D2, SLC35E1, SLC38A2, SLC39A11, SLC39A6, SLC43A2, SLC67A2, SLC6A14, SMAD3, SMC6, SMYD3, SMYD4, SORT1, SOS2, SPATA2L, SPATS2, SPC24, SPPL3, SPRED2, SPTBN2, SQLE, SREBF2,
SRRM2, SRSF6, SSR3, STARD10, STAT3, STAU1, STIP1, STX16, SULF2, SUMO2, SYNGAP1, SYNGR2, SYNRG, SYTL5, TAMM41, TAX1BP1, TBC1D22B, TBC1D9B, TBX2, TCF12, TCF20, TEAD1, TET3, TGOLN2, TM7SF2,
TMBIM6, TMCC1, TMEM150C, TMEM164, TMEM165, TMEM238, TMEM59, TMEM64, TMOD3, TNK2, TNPO2, TNPO3, TNRC6B, TNRC6C, TOB1, TOR1AIP1, TPD52, TRERF1, TRIM33, TRIM37, TRIM44, TRPC4AP, TSLIG1, TTC3, TTK,
TTLL10, TUT7, TYW1B, UBA6, UBAP2, UBE2G2, UBE2H, UBE2M, UBE4B, UBL4A, UBR5, UGDH, ULK1, USP8, UTRN, VCP, VPS13A, VPS72, WAC, WDR20, WDR33, WDR36, WDR37, WDR6, WDR89,
WIPF1, WNK1, WWC3, WWOX, XPR1, YDJC, YEATS2, YIPF4, YME1L1, YWHAB, YWHAG, ZC3HAV1, ZDHHC20, ZFR, ZNF106, ZNF148, ZNF33A, ZNF385B, ZNF394, ZNF586, ZNF652, ZNG1B, ZSCAN5A, ZYG11B

Down-regulated or lower (499):
ABCA12, ABCC5, ABHD12, ABTB2, ACBD6, ACER3, ACSL3, ACTN1, ACYP2, ADAM10, ADAMTS19, AGO2, AGR2, AK1, AKAP10, ANK3, ANKFY1, ANKIB1, ANKRD11, ANKRD17, AP2M1, AP3B1, AP3S1, APBB2, APP,
APPBP2, APRT, AQR, AREG, ARFGEF2, ARHGAP10, ARL15, ASF1B, ASH1L, ASPM, ATAD2, ATL2, ATP11C, ATP1A4, ATP2A2, ATP6V1C1, ATP8B1, ATP9A, ATXN1, ATXN7, BASP1, BICDL1, BIRC6, BPTF, BRAF,
BRIP1, BRWD1, BTBD9, BTRC, BZW2, CAB39, CABIN1, CACNG4, CALM2, CALR, CANX, CAPZB, CARMIL1, CCDC170, CCNF, CCSER1, CDC42BPB, CDC42SE2, CDK4, CDR2, CDT1, CDYL, CELSR1, CFDP1, CGN,
CHD4, CHD7, CHD9, CLASP1, CLIC1, CLIC4, CLSTN2, CLTA, CLTC, CMC2, CMIP, CNKSR3, COASY, COG6, COG8, COMMD10, COP1, COPE, COPS6, COX8A, CRADD, CRIP2, CSAD, CSE1L, CSRP1,
CTSD, CUEDC1, CUL3, CWC22, CYB5B, CYRIB, DAAM1, DAGLB, DCAF1, DCAKD, DCBLD2, DCLK1, DHX15, DHX9, DIAPH1, DICER1, DLC1, DNAJC1, DNASE1L1, DOCK1, DPYD, DSCAM, DSPP, DSTN, DTNB,
ECE1, EEIG2, EIF2S1, EIF3A, EIF3E, EIF3H, ELOVL6, ENO1, ENOSF1, EPB41, EPHA4, EPHB4, ERBB3, ERH, ESRP1, ETFA, ETV6, EVL, EXT1, EZR, FAM168B, FANCC, FBXL18, FBXL20, FCHO2,
FGF12, FHIP1A, FKBP15, FKBP5, FLNA, FLOT1, FMN1, FOXK1, FOXP1, FRYL, FTO, FZR1, GAPVD1, GDI2, GGA2, GID8, GNGT1, GOLGA2, GPD2, GPHN, GPRC5A, GREB1, GRHL2, GSTCD, GTF2IRD1,
GTPBP4, H2AJ, H3-3B, HACD3, HDGFL3, HDHD3, HEATR6, HECTD4, HECW2, HMCES, HNRNPAB, HNRNPF, HOOK2, HS3ST3A1, HSP90B1, HSPA9, IGF1R, INPP4B, INSR, INTS8, ITGAV, ITGB1, ITGB3BP, ITGB4, ITM2B,
ITPA, JARID2, KAT6B, KDM2A, KDM3B, KIAA1671, KIF14, KIF3B, KPNA2, KRCC1, KYNU, LATS2, LDLR, LDLRAD3, LDLRAD4, LGALS3, LMTK2, LNPEP, LONRF2, LRIG1, LRP1B, LRRFIP2, LYPLA1, MACO1, MAGI3,
MAP3K2, MAP3K20, MAP3K5, MAP4K3, MAP4K4, MAPK1IP1L, MAPK6, MARCHF7, MAST4, MDM2, MED27, MEIS2, METTL2B, MICAL3, MIS18BP1, MKLN1, MMS19, MROH1, MRPS34, MRTFA, MTCL2, MTF2, MTHFD1, MUC16, MYADM,
MYH9, MYO10, MYO1B, MYO1E, MYO6, MYOF, MZT2A, N4BP2L2, NAP1L1, NAV1, NAV2, NBEA, NCAM2, NCOA2, NCOA3, NCOR2, NDUFAB1, NDUFAF6, NDUFS4, NEBL, NECTIN2, NEDD9, NFAT5, NFIB, NHS,
NIN, NOL11, NOP58, NOS1AP, NPAS3, NPEPPS, NR4A1, NRBP1, NRIP1, NSMCE2, NTN1, NUDCD1, NVL, OGA, OGT, OVOL2, OXR1, PAPSS2, PARD6B, PAWR, PBX1, PCBP3, PCDH7, PCM1, PDE7A,
PDE8A, PDLIM7, PDS5A, PDS5B, PDXDC1, PFN1, PHTF1, PI4KB, PIK3C2A, PIP4K2A, PITPNC1, PKM, PKP4, PPFIA1, PPM1E, PPM1L, PPP2R5E, PPP6R3, PRIM2, PRKAR1B, PRKD2, PRKDC, PRLR, PRSS23, PRXL2A,
PTEN, PTPN1, PTPN3, PTPRK, R3HDM2, RAB22A, RAB31, RAB7A, RABGAP1L, RAD18, RAD21, RAD51B, RANBP17, RAP1GDS1, RBM26, RC3H2, RERG, RFX7, RHEB, RHOA, RHOC, RHPN2, RMI1, RNASE3, RNF121,
RNF168, RNF216, ROCK1, RPL30, RPL37A, RPRD2, RPS10, RPS16, RPS23, RPS24, RPS27A, RPS5, RPS8, RSBN1L, RUFY1, RYBP, SAPCD2, SCAF4, SCAMP2, SCAPER, SCD, SEMA3C, SENP6, SEPTIN6, SEPTIN9,
SERF2, SERINC5, SERPINA3, SETBP1, SETD1B, SETX, SGCG, SHANK2, SIPA1L3, SKA2, SLC1A5, SLC24A3, SLC25A2, SLC38A1, SLC7A2, SLC9A1, SLC9A7, SLCO3A1, SMIM14, SNX1, SNX2, SNX4, SPECC1, SPIRE1, SPTBN1,
SPTLC2, SRGAP1, SRPK2, SRRM1, SRSF4, STARD13, STK24, STK4, STX6, SUGP2, SUPT16H, SYT1, SYT12, SYTL2, TAF15, TANK, TAPBP, TBC1D5, TBCA, TCF7L2, TENM3, TESK2, TET2, TEX10, TFF1,
THOC7, THSD4, TIAM1, TIMP1, TLK2, TLN2, TMED9, TMEM117, TMEM120B, TMEM178B, TMEM205, TMEM63A, TMSB4X, TNFRSF10B, TNRC18, TOB2, TOM1L2, TPI1, TPM3, TPM4, TPT1, TRAP1, TRAPPC10, TRAPPC12, TRIM25,
TRIO, TRIP12, TRPM7, TRPS1, TUBD1, TUBGCP2, TUG1, TXN2, UBA1, UBA2, UBE3A, UBL3, UBR2, UBR4, UBTF, UBXN7, UNK, USP32, UST, UTP20, UVRAG, UXS1, VAPB, VCL, VGLL4,
VKORC1, VMP1, VOPP1, VPS13B, VRK1, WASF2, WBP11, WDR73, WRN, XBP1, YWHAZ, ZC3H14, ZFC3H1, ZHX2, ZMYM2, ZMYND11, ZMYND8, ZNF254, ZNF609, ZNF644, ZNRF2, ZRANB3, ZSWIM5, ZSWIM6
